K562 ANDARINE 100NM 24H
Homo sapiens, Enrichr library Sciplex Drug Perturbation Signatures 2025

Set type: genes differentially expressed after treatment with a drug or compound
Resource: https://jaspar.elixir.no/

Up-regulated or higher (500):
AAGAB, ACOX1, ACSL3, ACSS2, ACTN4, ACTR3, ADAMTS6, AFG1L, AHCYL1, AHNAK, AK1, AKAP12, ANAPC7, ANKMY2, AP2A2, APBB2, APLP2, ARHGAP21, ARHGAP35, ARHGEF12, ARID1A, ARTN, ATF7IP2, ATG4B, ATL2,
ATL3, ATP1B3, ATP5F1B, ATP7A, ATXN2, AUH, BAZ2B, BCAT2, BCOR, BDP1, BLTP2, BMAL2, BMPR1A, BRCA1, BRD4, BTBD7, BUD23, CALU, CANX, CAPZA1, CARD11, CBFA2T3, CCDC124, CCNI, CCNT1,
CCNY, CCSER2, CCT6A, CD46, CDC42BPB, CDK6, CELF2, CENPB, CEP290, CHD4, CHLSN, CLASP2, CLCN3, CLIC1, CLIP1, CLIP2, CLYBL, CNKSR3, CNOT4, COLGALT2, CORO1C, COX8A, CPQ, CSNK1A1, CSNK1G2,
DAPK1, DARS1, DCAF6, DDX10, DDX42, DENND4A, DENND5A, DEPDC1B, DHX34, DIAPH3, DIP2B, DLAT, DLGAP4, DNAH14, DNAJB14, DNAJC7, DOCK9, DST, E2F3, EDEM3, EHBP1, EHMT1, EIF3A, EIF4G3, ELF2,
ENO1, ENOSF1, ENPP3, EPRS1, EPS15, EPS15L1, ERC2, ERGIC1, ESRRB, ESYT2, EVI5, EXD3, FAM178B, FAM216A, FAM78A, FAM89A, FANCI, FBXO38, FBXW11, FCHO1, FDFT1, FGF13, FKBP5, FOXK1, FSCN1,
GALM, GALNT11, GALNT5, GAPDH, GATA1, GDA, GEMIN5, GFPT1, GMPR, GNB1, GOLGA3, GOLPH3L, GON4L, GSE1, GTF2H3, H2AC6, H3-3A, HBG1, HBS1L, HCFC1, HEATR1, HECTD4, HM13, HMBS, HMGB1,
HMGCS1, HMMR, HNRNPA1, HOMER1, HSP90AA1, HSP90AB1, HSPA5, HYOU1, IARS1, IARS2, IL6ST, ILF2, INSIG1, IPO9, IQGAP1, IQSEC2, ITGA5, ITGAV, KANTR, KAT7, KATNBL1, KCNQ5, KDELR2, KIF13A, KIF5B,
KMT2C, KNL1, KPNB1, LAMP2, LARP1, LARP1B, LARP4B, LARS1, LCOR, LGALS8, LNPEP, LOC112694756, LRIF1, LRIG2, LUC7L2, MACF1, MAN1A2, MAP1B, MAP3K20, MAP3K7, MAPK1, MAPKAP1, MAX, MBOAT7, MCEE,
MCM8, MCTS1, MDK, MDM4, MECP2, MFHAS1, MFSD12, MGAT5, MICU1, MINDY2, MIURF, MKI67, MMAB, MPPE1, MRPL13, MRPS18B, MTDH, MTHFD1L, MTHFR, MTMR3, MTREX, MUSK, MYO18B, MYO9A, MYT1,
NAP1L1, NAP1L4, NAPG, NAV1, NBAS, NBEAL1, NDUFS6, NEDD4, NFATC3, NFE2L1, NHLRC3, NIBAN1, NKTR, NLK, NOL10, NRF1, NSD2, NSD3, NSMCE2, NSUN4, NUCB1, NUCB2, NUCKS1, NUDC, NUP133,
NUP155, NUP210, NUP214, NUP54, NUP62, NUP62CL, OGA, OTUD4, P4HA1, PAXBP1, PBRM1, PCED1B, PDCD11, PDE4D, PDE7A, PDIA3, PDIA6, PDLIM5, PDS5A, PEAK1, PGK1, PGPEP1, PI4KA, PIAS1, PICALM,
PKP4, PLCB1, PMM2, POGZ, POLA1, POLH, POLK, POLR1B, POM121, PPIB, PPIL2, PPP1R12B, PPP1R9B, PPP2CB, PPP2R2A, PPP3CC, PRKAR2B, PRKDC, PRKRA, PROSER1, PRRC2C, PSMD11, PTDSS1, PTGES3, PTP4A2,
PTPN12, PTRH2, PUM2, QKI, RAB1A, RAB28, RAB7A, RACK1, RAD21, RAD51C, RALY, RANBP10, RANBP2, RAP1B, RASA2, RBBP4, RBM15, RBM25, RBM39, RBM5, RBMX, RCC2, RCOR1, RDH11, RFESD,
RFX3, RINT1, RIOK3, RLF, RNASEH1, RNF145, RNF168, RNF24, RPL10A, RPL13A, RPL15, RPL19, RPL23, RPL29, RPL3, RPL4, RPL7L1, RPS12, RPS2, RPS29, RPS3A, RPS6, RPS6KC1, RPS8, RREB1,
RRM2, RRP1B, RSRC2, RTL10, RUNX1, SACK1A, SACM1L, SARS2, SATB2, SCAF4, SCAND3, SCARB2, SCD, SDHA, SEC16A, SEC31A, SEC63, SENP6, SEPTIN6, SERPINB6, SET, SETD5, SF3B5, SFTPA2, SH3BGRL,
SH3GLB1, SHCBP1, SHQ1, SHTN1, SIN3A, SIRAL2, SLC10A7, SLC16A1, SLC1A4, SLC20A1, SLC2A3, SLC30A9, SLC35E1, SLC38A1, SLC38A2, SLC38A6, SLC7A1, SMARCC2, SMTN, SMURF2, SMYD3, SNAP29, SNF8, SNRNP40, SNRPB,
SNX25, SOD2, SPAG9, SPATS2L, SPIRE1, SQLE, SRFBP1, SRP54, SRPK1, SRPK2, SRRM1, SRRM2, SRSF4, SRSF7, SSBP1, SSBP3, SSR3, STAT3, STAT5A, STAU2, STK40, STRIP2, STX12, STXBP5, SUPT3H,
SUPV3L1, SYNRG, TAC4, TAF1, TANGO2, TANGO6, TASOR, TBCE, TBL1XR1, TCERG1, TEX2, TIAL1, TIPE1, TLK1, TM2D1, TMBIM6, TMCC1, TMED8, TMEM38B, TMEM41B, TMEM44, TNFAIP8, TNIK, TOMM40, TOP2A,
TPM3, TRMT2B, TSPAN14, TTC17, TTL, TUBB, TUBE1, TUT4, TXN2, TXNDC12, TXNRD1, TYW5, UBAP2, UBE2H, UBE2M, UBE3C, UBN1, UBR2, UBR4, UBTF, UHMK1, USO1, UTP14A, VAPA, VARS1,
VKORC1L1, VPS18, VPS41, VPS72, WDFY3, WDR12, WDR59, WRN, WT1, WWC2, XPO5, XPO6, XRRA1, YDJC, YES1, YIPF2, YWHAZ, ZC3HC1, ZDHHC17, ZNF292, ZNF37A, ZNF398, ZNF586, ZNF644, ZZZ3

Down-regulated or lower (498):
PLOD1, NMU, RBM6, EEF2, SP100, CDC42BPA, CUL4A, MSH6, SLC20A2, SYNCRIP, LAPTM5, TRIM28, SORT1, PARP1, RILPL1, KLHDC10, FASTKD1, GSPT1, CRPPA, CTDSPL2, H3-3B, ZNF496, AHDC1, AKR1A1, BICRAL,
BACH2, PACS1, FBXO46, SMIM44, SBF2, RPLP0, AVL9, CAPZB, KRIT1, TMEM131, VAPB, ABL2, XPR1, HYCC1, KLHL23, ELOVL6, UQCRH, DNM2, BCAP31, ADNP, NT5C3A, RAB40C, TMOD1, CAVIN1, TOP3A,
EIF2S2, IREB2, URB1, GSTCD, TFDP2, NAMPT, TET3, CA8, VOPP1, EGLN1, COLGALT1, NEB, USP24, CENPC, DDHD1, TFPI, PTPRB, CTBP2, OXCT1, MARCHF6, COPS2, BAIAP2L1, CDC14A, SMURF1, CERS6,
NR2C1, RERE, CLCN7, ATP6V0A2, GNAS, RAI14, MBNL1, PDIA4, FCHO2, BRWD1, RAB27A, LYPLA1, MYB, GBE1, KARS1, FAF1, UBE2D2, STRN3, ABCC4, FAM135A, GNAQ, NUP205, FUCA2, PHF14, MSL2,
PTK2, LIMA1, NUP98, UVRAG, STRN, SLCO2B1, MEIS2, DENND4C, LDHA, FHIT, ARHGEF2, TRA2A, MVD, SEC24C, STAM2, LMBR1, PKN2, ZNF611, CPEB1, INTS8, SRSF11, KRT8, JAK1, MAML2, UBR1,
CCM2, OLA1, HELZ, ZC3HAV1, CUL2, CEP295, CFAP161, IGF2R, GAN, DCP1A, FBXW7, RSL1D1, SETD2, USP48, MYO3B, PTK2B, IGF2BP2, RBFOX2, MARK3, KCNK1, TMEM230, TULP4, COP1, DDX46, CEP350,
FNBP1L, MBD5, ARID4B, RNF114, TNKS, RUBCN, ATP11C, RAD23A, GALNT2, PUM1, SGMS1, JAK2, RORA, GNGT1, CDK17, RNASE3, EVL, USP47, UBE2R2, RPL18, SSH2, TBC1D22A, ZNF445, MAP3K5, SEMA4B,
NMT1, SORCS1, CHD7, BSG, NUMB, CAPZA2, HIVEP1, SAMD4A, CBL, ELOF1, UBE2E3, ZNF83, REV3L, CYB5R4, LMNB1, MACO1, TAF3, AAK1, DYNLL1, TENM1, UBE2V2, AIG1, RIC8B, TAPBP, PSMD1,
ATAD2B, CEP170, PIP5K1B, CDCP1, ADGRV1, MYO1D, SYNJ2, ASPM, TIMELESS, ZRANB3, NOP2, CENPF, MBTPS1, TUBGCP2, EPB41, SOX6, SEMA3A, PRKRIP1, MAPK1IP1L, MAP3K14, SUMF2, HDLBP, AMBRA1, PRKCSH, CALN1,
UTP6, RBM47, FGD6, AHI1, MTRFR, RPN1, FXYD5, IFT88, CCNL2, LRRFIP2, ATAD3B, CLPTM1, ANKRD10, PSMA1, ABHD18, MYLIP, SFT2D1, ZNF318, MAN1A1, MAST4, MCU, MTOR, TPCN1, CTSH, CEP192,
GOLGA4, SLC25A16, PHC2, LGR4, DGCR2, CENPP, NCAPD2, KDM5A, SLC19A1, FANCD2, ACACA, SLC37A3, JPT1, TRPM7, TFB2M, PPP6R3, RNF216, LRRC8B, TMEM59, FAM13B, CSPP1, ANKRD17, TFCP2, RAB11FIP1, SMARCA4,
GOLGA2, SHPRH, LRCH3, TACC1, FOXO3, CEP83, NPEPPS, LIN28B, RPS6KA3, VCP, CAMK2G, YWHAQ, DCUN1D1, CMPK1, VCL, CTSC, RCSD1, PTDSS2, SLC38A10, NPLOC4, PSMD14, DFFA, RBM3, ARMH3, WDR27,
BRCA2, MYO19, PTBP1, TET1, KCTD13, P4HB, NSMAF, SNX1, GFM1, SLC25A1, DTL, TRAPPC12, SNX6, LRRC41, CMIP, IMMP2L, PAN3, MBOAT2, TNRC18, RBPJ, BRAF, JMJD1C, TFDP1, ENSA, FDPS,
NF1, ETFA, STARD3, RPS7, MAP4K5, UBE3D, SELENOI, ALDH1A2, SCYL1, EIF1, SMG6, PPA1, RCC1L, MCPH1, SLC39A11, UPF3A, VPS35, BCL2L1, ZNF587, DCTN4, CDKAL1, TTC7A, NEK1, UBE2Z, UGGT2,
HSPB1, PACSIN2, PROS1, IGF2BP3, CCDC66, RPL22, LDLRAD3, BTRC, CYRIB, RPAIN, UBAC1, SUGP2, DBT, SCFD2, DENND1A, AKAP9, ZNF394, PAFAH1B1, PKM, KPNA3, MYO16, CPPED1, RPS5, FYRD1, SFPQ,
CELF1, ZNF280D, AK8, WDPCP, DHX29, USP6NL, PPM1G, SUZ12, APOO, ZNF274, UBR5, PPARD, AREL1, PROC, NOSIP, HNRNPM, GFOD1, MTMR12, AFF1, BLVRB, ZCCHC8, OTUD7B, HOXB3, SMC6, LDLR,
FOXN2, RAPGEF2, ANK1, ODF2, SCYL2, FAM222B, STX7, RPTOR, POLR3E, PRR12, GPATCH8, ZCCHC14, KIF2A, B4GALT1, PPP1R12A, IGBP1, LONP2, KIDINS220, PPP2R5E, PCCA, FNDC3B, IPO7, USP42, DPP8, SUMF1,
PCM1, ADIPOR2, R3HDM1, ATF6, UBE2K, FANCA, SMAGP, LUZP1, ABL1, ECPAS, SF3B1, MARK2, USP32, SMG1, TCAIM, SYMPK, CDC42SE2, PITRM1, ATP2C1, MCCC1, DNA2, WDR82, NLN, RAP1GDS1, PTTG1IP,
SMC5, MED12, PHKB, NCALD, ATP6V1A, POLR1A, ITFG1, GPHN, ATF7IP, LIN9, FAM171A1, ZNF652, OSBPL3, ARL15, EIF2S3, DLG1, TNPO3, XPO4, COMMD10, FBXL5, MAGI3, TET2, NUP153, PCDH9, SSR4,
SUCLG2, PTGES2, SP3, OGDH, CHD8, PPTC7, GATAD2B, ATP11A, EIF4G1, ITPR1, EGLN3, CKAP5, MSN, DTNBP1, KRI1, RNF213, YARS2, ACYP2, ADGRB3, TAOK1, ROBO2, HIPK2, JUP
